Silenced gene: PKP4
Species: Homo sapiens
Database: CM4AI KOLF21J CRISPRi Gene Perturbation Atlas, Harmonizome

Up-regulated genes (192):
ABCA8, ABHD16B, ACOT12, ACTL8, ADARB2, ADGRG4, ADRA1B, ADSS1, AKAIN1, ALDH1A1, ALDH3A1, ANXA2R, ANXA8, APOB, APOBEC1, APOBR, ARL13A, ASCL1, ASDURF, ASTL, BEST3, BHLHA9, BOLA2, BPIFC, C1GALT1C1L,
C1orf105, CAP1, CAPN15, CASP8AP2, CCDC88B, CCNO, CD163L1, CD1C, CD3E, CDHR5, CFAP141, CLDN9, CLEC1A, CLEC4D, CNGB1, COMP, CPHXL2, CSF2RB, CST7, CTSF, CYP1A2, DKK1, DLK2, DNASE2B, DNTT,
DRAM1, DRC1, ELL, ELOVL3, ETV3L, FABP9, FAM240C, FBXL8, FCER2, FHIP1B, FNDC9, FOXA2, GAGE12J, GATA3, GBA1, GIPC3, GJB5, GK3, GLCCI1, GLIS1, GMEB1, GNLY, GPR83, GPRASP3, GPT,
GSTA1, GTSF1, H3-5, H4C15, HBD, HBG1, HES7, HTR4, IGIP, IL2RB, ITIH6, KCNA5, KCNC2, KCNK3, KEAP1, KIAA1191, KRT20, KRT3, LEUTX, LMNTD1, LOC122526780, LTBP4, LY86, MAB21L2, MAGEB1,
MAJIN, MC5R, METTL21C, MIPOL1, MOGS, MT1HL1, MTNR1B, MUC13, MYH13, NDUFB1, NOL10, NOX1, NPPA, NPR3, NR0B1, NUDT2, NUMA1, NXNL1, OR10A6, OR13A1, OR2J3, OR5AU1, P2RX1, PANX2, PCDHGB1,
PIGG, POU2AF1, PPP1R26, PRR18, PSME4, PTP4A1, PTX4, PVRIG, RAG1, RAMP1, RFX3, RGS13, RGS2, RHEBL1, RRAD, RSPO3, SAXO3, SIGLEC9, SLAMF1, SLC25A41, SLC31A2, SLC35G6, SLC9A3, SLFN14, SMU1,
SOX21, SP7, SPATS2L, SPDYE11, SPHKAP, SPINK14, ST6GALNAC1, STYXL2, SULT6B1, TAS2R1, TAS2R3, TBATA, TBC1D3I, TBCCD1, TBX1, TBX20, TCIM, TEX13C, TGM4, THTPA, TM4SF1, TMEM121, TMEM132D, TMEM178B, TMEM89,
TMPRSS13, TNFRSF13B, TNFRSF14, TNNI1, TREM1, TSPAN32, TTLL8, UBXN1, UCN, UNC13B, UTS2B, WIPI1, XRCC5, XYLT2, ZNF442, ZP2, ZSWIM9
